Organism: Mus musculus (genes given as human orthologs)
Source: Harmonizome dataset RummaGEO Gene Perturbation Signatures
Set type: gene perturbation
Association: gene-gene perturbation associations by differential expression of genes across RNA-seq samples from NCBI GEO
Measurement: gene expression by RNA-seq

Increased expression (834):
UTS2B, SATB1, GNAT2, PARL, POPDC2, TBPL2, SPTBN1, GYG1, RAE1, FH, STX18, USP3, LRRC36, SLC10A4, BFAR, KCNN4, NECAB2, MSANTD3, ATAD1, LAPTM4B, TRAPPC3L, MAT1A, TRIM32, SMIM14, VPS25,
MIPOL1, OBI1, KPNA7, NRSN1, ELOVL7, OSMR, AIG1, TMEM38B, MBL2, VEZF1, SENP8, NPM2, MTFR2, ATP6V1G1, C8orf48, PHF6, AZGP1, SPATS2, SLC35B4, UNC50, RMI1, FERMT2, STK36, TGFBR3, MSR1,
HUS1, B4GALT4, MCUR1, TDRD1, DNAH8, ITPR2, SNCAIP, BMP5, KCNK18, UBE2I, TRIM75, DHRS1, INSM1, SETD4, TIAM1, ACTR8, KIAA1328, CEP41, RAB8B, SPCS2, MRPL48, AP3M1, OSBPL5, C2orf66, PLXDC2,
LRMDA, BDH1, MMADHC, PABPC1L, IPCEF1, NME3, TAF9B, VPS35, TOX2, MOB4, ELP2, RAB38, ORC5, TRAPPC2, LRRC8B, RSRC1, EIF4E3, NGLY1, PTER, BMPER, NAE1, CD55, POLB, ARFIP1, TDP1,
FMN2, MTHFD2, RGS10, CNOT7, FBXO28, RRAGA, PEX7, LPL, MAP3K6, HMG20A, TMEM176B, SRPK2, RALGAPB, TRIT1, RNF34, HM13, GALM, RAB3IL1, TPGS2, PMF1, CIAO2B, SLC3A2, TUBB3, TENM2, LAMA4,
TSGA10, TTC23, DNAJC5G, LRRTM3, ZNF322, USP46, HIBADH, NAP1L4, ZNF277, TTLL11, TRAM1, ARL14EPL, NUP88, LRP1B, PSENEN, SIN3A, SPAG7, MTERF4, CHAC2, KHDRBS3, AMZ2, PFN4, VSNL1, ENOX1, SLC4A5,
CEP70, JAKMIP1, RAB11A, NSMCE1, ATP6V1C1, TMEM230, TFB1M, HP, KCNMB3, RALYL, YEATS4, CASP8, CCDC47, EHD4, NRP1, CATSPERQ, LRRC28, DIRAS2, ST3GAL5, CCDC50, SUCLG2, PRKG1, LPP, MAT2B, CLIP4,
RIPPLY2, RBM18, PBX2, EPS8L3, ZMAT4, NUP54, IMMT, YWHAZ, CD160, STXBP6, CELF2, DCXR, TRIQK, ZFYVE21, RELL2, DNAAF10, RAB3B, CNOT11, PSMD9, CENPV, SEC13, TBK1, ARHGAP28, DBI, ACBD3,
MACROD2, LRRC49, RSPO2, PLCL2, KBTBD8, PLAC8, SPRY1, UBA3, ANKRD66, PERP, PIGF, ZCCHC8, KCNH5, HMGN1, ASB8, IGFALS, ZNF24, PODXL2, RNASEH1, RNF114, G6PD, ASPM, UXS1, CNOT4, MAPRE2,
ISCA1, E2F5, TAC3, PALM2AKAP2, GARS1, CTTNBP2, IL1R2, RFX5, COMMD3, CA1, BEST3, BIRC2, TDRD12, UFL1, ASGR2, ESR2, TENT5C, EPB41L4A, HTR5A, GOLGA7, SMIM11, QSER1, CLCC1, SPOCK1, DDX25,
ACTR1A, MROH7, KIAA0586, RAB2A, ADCYAP1R1, KDM2B, STON2, LHPP, FER, SLBP, KCNK1, TCAIM, KLF7, STEAP4, EPSTI1, IGSF3, RAB7A, OLFM1, RTRAF, BROX, C1orf146, PRDM16, SPTSSB, CEPT1, LHFPL3,
CENPN, TNKS, DPH6, MS4A2, GLT8D1, DUSP12, SCG3, MGST3, UCHL1, NUDT7, CEP55, SS18, RAB22A, RPS6KA3, CCDC73, ELP3, MAPRE1, TK2, PCBD1, NPAS2, PFDN4, FHIT, MYNN, PIGC, IL2RA,
LRRC40, ASF1A, COQ10B, CISD2, DYNC1I2, IKBKB, NUDT5, SFR1, IDI1, NDUFB5, SMAD2, KICS2, ABRAXAS1, TSHZ1, GYPC, DNAJB4, CLTRN, RAC1, AGT, PALS1, OTX1, RALA, ATG5, PLEKHG1, GAS6,
CD36, AGAP1, SERPINB12, NCALD, MYOC, COMMD1, ZUP1, CDC42BPA, ZNF692, SDR42E2, EIF1B, HHAT, MFHAS1, NDUFS6, BTF3L4, TVP23B, MAGOHB, ATXN7L2, PDGFB, RASSF5, GRM4, GHRL, TFEC, OCIAD1, RAD50,
POLI, ISL1, APIP, EZH2, CEACAM20, TAX1BP3, SLC15A5, HDIP1, DNAJC11, USO1, STC2, CHD1L, TNFAIP8, KCNMB2, GNB4, COPG2, ARHGAP42, FGD6, PCID2, CCNDBP1, CPB2, STX8, IL23R, ZSCAN20, THSD7A,
ICA1, JADE2, MTPAP, OPTN, MUSTN1, CTBP2, RRH, TMEM117, COX10, CDC42SE2, AADAT, CCNB2, STARD3NL, NALF1, MYOCD, ANXA7, SLC25A13, NR1D1, SPATA6, MAEA, TMEM60, MED28, STXBP4, IGFBP7, TGFB2,
PDCL3, PPP1R42, PTBP2, LRRCC1, STON1, BNC2, CD96, SLC20A1, NDUFAF4, MOCS2, KBTBD11, SLC4A8, RALBP1, CRB1, NEDD1, CTPS1, ZC3H6, EHF, POLR2G, LRRFIP2, DAZL, TMEM237, ATXN7L1, ITGBL1, TEX35,
CMC2, NOL4, GDA, DNAH5, ELMOD2, JAK1, OS9, LYPLAL1, CPSF4L, TMEM151A, SUV39H2, NDRG4, SHCBP1L, RIN3, PCGF6, TRMT11, MUC15, STX12, PPIL3, HPF1, C2orf76, ERICH6B, TULP4, PRSS48, TMEM232,
ABHD13, VDAC3, TMEM255A, RAPGEF5, YIPF7, PRELID3B, VTA1, SEC22B, C2orf42, GNG4, MRPL53, FETUB, RHBG, PPP3R1, COG6, IFT43, C5orf63, DSC2, GARIN5A, ZNF655, ACD, GTF2A2, TSPAN13, MYH11, MED30,
TBC1D19, TEX26, HACD2, IQCB1, MACIR, RORA, FIP1L1, MAP2K4, LAMTOR5, CHN2, BET1, DCP1A, LCT, MRTFB, C8B, LSM14A, HORMAD2, PABIR2, ETV1, TNPO1, SYTL4, B3GAT2, DPCD, C5orf22, GULP1,
SKAP1, GARIN2, TMEM163, MIPEP, DAZAP2, MKLN1, CENPF, KPNA3, MFF, PRUNE1, HIRIP3, EXO1, TBC1D14, DMBT1, CD180, C16orf95, RGS17, RGS2, POC1A, AFP, GMDS, TRPS1, HSBP1, MAB21L2, GPR12,
RFC3, LYPLA1, DCTN5, BACH2, STARD7, ATL1, DAB1, FAM193A, RNF38, CERS6, CAPZB, PDZK1, MINDY3, WDR76, GLMN, CCDC146, CDK17, MAP2K5, HIGD2A, SEC22A, AVEN, ARMC10, VMA21, MASP1, ARPC5L,
FSIP2, UBL4B, GNG12, RAB18, BRIP1, NAA11, MCEMP1, TRIM31, NINJ2, LMO7, CLDN10, PDCD6, MELK, TBL1XR1, NUP37, FNBP1L, PRDX1, RNF32, PATJ, DNM1L, SDHC, CMYA5, TBC1D15, DPYS, RDH11,
CCDC110, EEF2K, FARSB, NIT2, ADSS2, THUMPD2, SARS1, BARX2, DORIP1, BNIP1, CFAP298, DLGAP4, GIPC2, RBBP9, ATG12, SURF4, BANP, ICE2, WEE2, DENND6A, TMEM14A, VPS50, HAUS5, C6orf136, AUH,
TOR1A, RNF168, DIPK2A, TRIM68, CCDC13, RAB4A, KGD4, FMC1, NOS3, DCAF8, EIF4E1B, AKAP7, EFCAB6, MRPS9, MAP3K9, AGBL1, NCOA4, VPS41, HIVEP3, PKD2L2, CPVL, PHOSPHO2, EPB41L5, PDHX, FANCC,
SCLT1, ASZ1, RNF25, PTPN22, PLA2G4C, DCUN1D1, FNDC3A, MUC20, KLHL32, KTN1, RAB14, LIPT1, TTC12, CPS1, CCSER1, MEA1, PDLIM1, COMMD6, SERPINE2, PTTG1, ZFAND3, SNRNP27, SEPSECS, ITGA9, FMO3,
SYNPO, VTI1B, TNS1-AS1, AMN1, RPAP2, CMPK2, ECHDC1, ZBED3, ERICH1, TOM1L1, TXNDC2, STRN, FAM110C, PLPPR5, CTNNAL1, HMCES, STYK1, NEDD4L, CYB5A, SLC17A2, LMO3, IMMP1L, ELOVL5, C5orf15, BDKRB1,
SSB, KRT6A, CRBN, PSMD10, COPZ1, LRRC61, WNT7A, PPME1, USP2, EFNA4, CUL1, SLC39A6, TNFSF11, RSU1, IFT38, CTNS, MTFR1L, HSF5, PLS1, WHAMM, RPE, AKR1B1, DCLRE1A, UBE3D, RPP25L,
ENY2, ZFP57, MTUS2, KBTBD7, TPD52, SRGN, KLK15, ATP6V1F, MRGBP, SKOR1, EFCAB14, THUMPD1, CCDC172, U2AF1L4, FAM13A, CAMK2G, CHD9, HHEX, CHD6, GGCT, CMC4, RNASET2, EGFL6, ECPAS, TRIM60,
TAFA4, OLFML1, LAMTOR3, S1PR3, GTSF1, TCEA2, ABCB1, LEF1, LSM3, GKAP1, ALDH9A1, AK2, PINX1, ASXL1, NANOS2, CALN1, MSL3, PTCD2, BIN3, CNOT6L, CCDC90B, CHEK1, CMKLR2, SMAD1, PIAS1,
DCUN1D4, MPHOSPH8, MRPL24, CXCL13, ADGRG5, LIN37, RIOK1, ATP10A, APOO, NUF2, BAIAP2L1, CKS1B, NADSYN1, NAV2, PRSS37, ME1, RAB3GAP1, CXCR3, RIT2, RNF185, BRCC3, ATL2, SNX9, CC2D2A, GCKR,
MAP2K1, IPO8, ENPP5, RBFOX2, NDUFA10, HELQ, VPS35L, ZCCHC3, DLG1, NSUN4, C20orf204, NEIL3, SELENOW, UBE2D3, EPHA4, GLRX, EPS8, POC1B, STARD13, DPYSL3, KLK14, SPEF2, CDC123, PECR, CRABP2,
CEP57L1, JAG1, CALB1, SRD5A3, NECTIN3, MIOX, ATF3, PPP2R2D, TMEM243, CENPX, MCTP2, ADGB, CPNE4, DAP3, OXCT1, SHTN1, EHBP1, SGCD, SNURF, GNG3, RYK, CD7, EBPL, CHODL, PYCR3,
GATA3, CLDN25, RNF24, TIMELESS, OOEP, SWI5, UBE2D1, RDX, HIF1A

Decreased expression (1156):
SYT11, TMCO2, CHKA, SOAT2, LTO1, PLPP3, PITPNB, USPL1, SNRPA, CNOT10, WDR4, OTUD6B, NUP43, RPL23, URM1, ELOA, EIF4G1, C6orf62, UTP15, APEX1, PORCN, MYG1, PLEKHO2, CREBRF, SNRPC,
OR6S1, POLR3B, ADAMTSL4, LARP1, R3HDM1, STT3A, IPO5, CREB3L3, RPS5, RABGEF1, CD2BP2, PRMT5, YIPF1, RXRA, TRIP13, TMEM120A, CHRNA9, NOL7, NOL9, AIRIM, MGAT2, ATAD2, GART, RPL21, ANKRD10,
EIF4EBP3, ZNF143, MYBPC1, NTAQ1, SNAPC3, SYNPR, PLCD4, SPMAP2, C21orf91, PDXK, TRIM25, COMMD5, POLE, TMED5, PPIA, CHRAC1, GTF2H5, HERC4, BRD8, TMPRSS9, SNAPC2, EIF3H, STMN3, KRI1, ULK1,
POLR2L, B3GALT6, RPL4, CLSTN3, NOP16, PRDX4, CAND1, NF2, FBXO44, SIRT1, IRAK2, TERB2, PLEKHF2, FRG1, RPL38, ATG101, PHOSPHO1, RPS6, LRPAP1, CUL3, GPN3, RARG, RAB1A, NXT1, FAH,
CCDC86, KCNU1, SHMT1, DDX43, DRG1, BCL2L14, FAM167B, BCLAF3, MRPL4, COX14, PROB1, UQCRQ, IQUB, PRR13, PLAC9, NAA15, PDS5A, PDCD11, AMHR2, CLU, IER3IP1, BAG5, ZNF292, TNFRSF13B, SETD2,
ATAD5, TMEM190, PUS1, MYO1G, GDE1, NOP58, MATCAP2, FGF4, KARS1, MPC2, AGMAT, CCNA2, GLDC, NCBP3, ZCCHC13, PRCC, PTH, INO80C, ZMYND12, INTS4, SP1, JPT1, IFI35, PDRG1, DPF2,
POLR2A, UAP1L1, FBXW2, MMP19, ATP5IF1, CCNJL, EIF3F, DPPA5, RNF4, FAF2, SON, CHTOP, ALS2, CFAP157, DDX47, UAP1, SLC4A11, CTSZ, CDC20, KDM5B, WDR45B, SYAP1, PIGM, PTDSS2, ANKRD35,
TMEM208, NCBP1, FMR1, XYLB, POLR2K, BLOC1S2, RAB2B, DIABLO, TUBB, NOLC1, RMC1, PFKFB3, GEMIN5, TNFRSF12A, PAFAH1B2, EEF2, POLR1E, COX4I1, HMMR, STK38L, CCPG1, SARDH, ARFRP1, TBC1D12, RCN3,
PHF23, TMEM150C, VCP, RAD51AP1, DHX9, RPS25, COPS6, HCRT, ALG6, FABP3, MARK3, SMARCA5, GIP, GNL3L, RPRD1A, MAP3K3, NFX1, TBXA2R, UTP23, PFDN6, LRRC23, WTAP, WAC, YTHDF2, LSG1,
MKRN1, INTS1, WDR46, EID2, GGNBP2, TSR3, WDR74, HMGB2, RBM5, STAC2, RNF11, DDX27, MORC2, MED13, CSTF1, TIMMDC1, NOP10, RSBN1L, IGF2BP1, CHEK2, RPL31, SP3, TOMM7, ANAPC7, STK16,
SUV39H1, IPO7, RNF7, NKTR, LYAR, CBX3, ANAPC2, APPBP2, PEX16, GTF3C1, CYS1, ARHGAP11A, EML3, BECN2, TOPBP1, SNRPD2, ZC3HC1, SERBP1, PI4K2A, RPS27A, DPAGT1, UBE2C, UBXN11, MED29, RBM14-RBM4,
IL40, CCDC124, ZNF207, C1D, SLC8B1, DCAF10, NEURL2, CD320, NIPA2, CATSPER4, FAM43B, NPR1, CDK2, RPS21, ZBTB43, FSAF1, FUBP1, GTF2H1, PROCR, DDX21, CST7, TET1, FCGRT, C6orf132, RPS4X,
POLR1A, EI24, MAP2K2, TRMT10C, L2HGDH, NIFK, CCNF, SPDL1, PARP2, RANGRF, NUDT21, JMJD6, ACADS, GRWD1, SLC25A44, BIRC6, MUC13, RPL3, PIP5K1A, RPS8, CDK9, PBDC1, POLR2E, CCDC126, GLB1,
PIN4, BAG3, NHP2, MCL1, DHX40, HNRNPAB, NDUFS8, GRIA1, NEMP1, CEP192, IMP3, GDAP2, TMEM191C, TOR1AIP1, FDPS, TLK2, PRRC2C, GABRD, VMP1, HEXB, WIPF2, UXT, CCT6A, NSA2, CALHM6,
CDKN2D, RLF, FEM1C, NPAS1, SUPT4H1, DDX49, OXLD1, RNF151, UTP11, DECR1, PLIN2, RPL19, MSANTD2, KCTD4, EXOSC2, PTMA, XPR1, KRIT1, TINAGL1, NTMT1, RPS2, TPM3, DYNLL2, MMP28, RPS11,
RPS20, RPL24, UBTD2, SYS1, DNAJC15, HEXIM1, NOC2L, FILIP1L, CTSB, RBM8A, WDR44, NR2C2, UQCC3, ZGPAT, TTC1, TOX4, NDUFAF1, C21orf58, FLYWCH2, APRT, ZPR1, TIPRL, LTAP1, MTNR1B, LSM12,
CNBP, SOX13, ATG4D, PRRG2, ARHGEF19, AMIGO3, LUC7L, TACR3, AIMP2, TSC22D2, IPO11, RLBP1, ING1, ADGRF3, RARS1, UBE2V1, TALDO1, PGD, G2E3, NMNAT1, CYP17A1, HMOX2, KNOP1, RBM34, SCARF1,
MICOS13, ZFAND2A, CACNB1, MYO3A, ARL5C, PCGF5, EXOSC10, ZNF775, WASHC5, TBL3, SIGIRR, UBR3, C10orf143, SNAPC4, AHCYL2, HDAC1, CPEB2, NSUN7, TMEM68, SGK3, P4HA2, RPS19, LYRM1, ATCAY, PSMD11,
SCAF4, RPS18, PPIL1, USP53, WIPI2, DTL, CCNE1, ARIH2, RNPC3, COIL, CALCOCO2, TMC6, WAPL, SKA2, DPM1, MGLL, LUC7L2, WDR18, KIF2C, DDX56, CWC25, PTRH1, TIFA, RELB, UTP6,
RSL24D1, STYX, ZNF644, TFRC, BZW2, DQX1, MCF2, HSPA5, CKMT1B, VASN, GAK, RAB42, TRIM33, TEX2, GPR107, FMR1NB, UQCR10, CX3CL1, RIOX1, MTF2, KMT5B, RPRD1B, SRC, LAMC3, TMEM50B,
ZMYM1, RANGAP1, DNAJB14, RGS11, NUFIP1, PRR11, TRIM28, CEND1, TAS1R3, NDUFB7, NUB1, SS18L2, ZYG11B, SERINC3, TMEM41B, COG4, POLR3E, SEC24A, EVA1A, ARHGAP4, CLK4, TSNAXIP1, OIP5, RPS24, PANK3,
NRSN2, SURF6, FLT3LG, ISG15, GTF2F2, ZNHIT6, UBE2O, ACER2, BOLA2B, PHAF1, SLC34A2, RBSN, DPPA4, YARS1, TBCC, PEA15, SNX5, NOP56, PPM1G, TFG, PPP1R8, MAT2A, LENG1, TRPC6, SUPT20H,
ZFP1, TNNC2, RPS23, ABT1, INTS6L, USP22, ELP5, EXOC3L2, RBBP6, DNPH1, WRAP53, STAT2, SRSF2, CDK1, SF3B5, TEAD4, C1QBP, TPRKB, FAAP24, GTPBP4, P4HTM, NMT2, MIER3, STARD9, ZNF710,
SLMAP, NCBP2AS2, RNF41, SBNO1, RNF216, KLHL7, RB1CC1, DNAJB11, RPA2, NLRC3, PLTP, FKBP4, PIM1, SNRPB, PUSL1, SNRNP35, GTF2IRD2, IFT20, SAE1, RPLP1, XPNPEP1, EIF4EBP1, POLR2D, NANS, NOP14,
SUPT5H, PDF, ARHGDIG, TCF19, HMGCL, EIF3G, PGM3, CDC25C, PSMB5, PLPBP, MAK16, G3BP1, PRRX2, GGT6, GNG7, SLC38A6, PRMT2IP, SLC2A4, TFEB, NETO2, SLC27A3, NOP53, USF1, TAB1, TOMM6,
TRA2A, VPS18, MMP25, DYNC1LI1, NOTCH3, TNPO3, SGPL1, HSD17B6, PSMD7, ZFC3H1, TOR1B, PHKG2, ADAP2, MSRB1, ATG14, EIF4A3, LINC02560, SRPRA, SPDYA, TAF1D, C9orf50, VHL, NDUFA2, STRIP1, MEI1,
PITPNA, KIF4A, TAF4B, POLDIP3, HEATR1, RENBP, TMSB15A, TIMM22, KHDC4, RNGTT, TTF1, OR1R1, OGT, POLR1C, UNC119B, SLC12A2, NXF1, CARNS1, ASB18, RPS9, DIMT1, ATF7IP2, POLH, AJUBA, C7orf25,
YEATS2, PGRMC2, ECHDC2, DDX20, PNLIP, GLUL, MED4, UCK2, NOP2, MAD2L1BP, ABHD6, CGGBP1, HEATR3, CRB3, RPS17, POLR3G, TERF1, SETDB2, UBAP1, ZDHHC7, WDR45, SPMIP10, KPNA6, BICRAL, UBXN4,
ITPKC, PURB, RTF2, TRIML2, BDP1, FOLR1, BCLAF1, NACC2, SLC27A4, CTF1, TGS1, PGAM1, CUEDC2, SAP30BP, LMOD1, DHX8, PNO1, SLC71A1, HARS2, NUP155, DENR, RPL3L, PDCD2, EBNA1BP2, MRM3,
ETF1, SMYD5, LAT2, EP300, SMIM40, DIS3, ADSL, CCT8L2, LST1, DCLRE1B, NUDT4, C2orf81, CFAP126, EHMT2, PRPF4, EIF2A, TMEM184C, HNRNPM, MSANTD5, PHETA1, CCDC125, TIMM17B, PPP1R16A, CDC14B, CFP,
SLC25A28, TFB2M, DENND10, CCDC59, HSPBP1, KDM3A, PRDX5, HINFP, SNF8, SLC25A3, SEZ6L2, GPKOW, MAP1LC3A, CMTM4, POLQ, GTF3C5, GRIN1, KCNK6, HSD17B14, GLOD5, SMG5, RAB43, HCN4, NOA1, SELENOT,
SLC1A5, SRSF10, GLRX2, FAU, XPOT, PSAP, MROH8, RPL27A, AATF, C9orf40, NECAP1, DYRK4, PKN3, ZNF296, YLPM1, SUN1, ZBTB10, UBE2J2, KPNA1, FGFR4, SMARCC1, RPL23A, HIC2, METTL2A, ELOB,
PRKCE, TCP1, AFF1, RFWD3, NOP9, C1orf56, RPL27, FASTKD4, IGFBP2, CPTP, GINS3, MDN1, LRRC2, ALLC, PAK2, HIPK1, WDR77, BCAP31, SGO2, SLC5A6, YME1L1, MUL1, IST1, MRPS10, GOLT1B,
CATSPERG, RPS26, PEX6, PBRM1, ETFDH, MANEAL, SKP2, NDUFB11, ZNRD2, GTF2H4, CAD, DCUN1D3, DR1, SPRYD4, GAN, PMM1, SRSF11, DEFB124, SCO2, SYNGR1, P4HB, RCL1, UBTF, TRABD2B, TDP2,
KTI12, MRPS6, MXD3, UBXN1, TSTD1, NIP7, MRPL12, GPN1, ERAP1, ARGLU1, COMMD7, SAT2, CMSS1, CAB39, RPSA, ABCF1, CCNQ, ZNF410, CD52, RPP30, AHCTF1, KDM5A, BBS1, NPC1L1, FLVCR2,
PSMD14, ZNF782, CDSN, TOR2A, RPL39, RAB19, GMEB2, RMND5B, NCAPD2, FOXR1, SLC16A6, RPL13A, CNDP2, WDR55, RASGRF1, C1orf54, NTN5, GADD45A, GRHL2, GPD1L, LGALS2, CACYBP, NDUFA9, LIME1, RILPL2,
SELENOS, ZMAT5, TMEM263, AKAP8, CORO1A, MICU1, PSMA4, FOLR2, DDX52, C19orf84, SENP7, ASB6, ZFX, MRPL41, GORASP1, SNRPA1, CBL, RHBDL3, MRPL51, SLC27A5, AFG3L2, CPSF6, CXCL16, PPP1CA, HAX1,
GPCPD1, INKA1, AEN, HS6ST2, THOC5, PIK3CB, HCFC1, RPS10, GUCA1A, NFYB, CDA, GRIN2D, RPL28, RAB20, LAT, GABPB2, TIPE2, CLPX, EIF4E2, WDR54, RAB5A, PPRC1, NANOS3, ATM, ATP5MC1,
SRSF1, AMMECR1L, HMGB3, CBFA2T2, GTF3C6, IRF5, EIF6, EEF1D, NDUFA7, ODC1, LCK, TMEM59, BAG1, ZNF7, RPL18A, PSME1, SLC13A2, TSPAN4, ZMPSTE24, SLC5A11, AGRP, ESF1, MCMBP, PRKRIP1, PIN1,
ALYREF, BZW1, EIF4G2, JMY, C12orf43, PSMB1, RSRC2, TSR1, DGKE, ZYG11A, RPL13, TOR1AIP2, THEM4, BRI3BP, MVK, CCNT1, ASB13, NOL11, COA7, RRP12, PRTN3, RBM45, GABARAP, MAPK1IP1L, RPS14,
TIGAR, SUPT6H, SET, FANCD2OS, NDUFC1, MED7, RPL26, CD79A, WNK1, PMEL, SORD, RAB40C, NAA10, MICALL1, AQR, SMNDC1, BTBD18, EMC3, RRP15, NOM1, ACOT8, C22orf39, SERP1, RPS16, EIF2B5,
EXOC8, ATXN7L3, GLRX3, NT5C3B, FOXI3, HADHB, ELP6, TXLNA, C6orf120, EIF2S3, RPL6, TRIR, UTP14A, B4GALT3, GTF2F1, MIEF2, WSB1, SAR1A, RPL10A, LARP1B, ILF2, ROM1, ZNF622, TAF1, EMG1,
SRSF6, KDM3B, TOP2A, TMEM234, IVNS1ABP, KDM4C, HAPLN4, RPL32, NR5A2, RPL18, PPP2CB, SDE2, BOP1, CREB1, ANPEP, ISG20L2, YIF1B, PIK3C2A, TPR, SLTM, HMBS, MDH2, H3C1, HIPK3, TOMM22,
SDF4, MKRN2, CERS2, PABPC1, APOA5, CERK, TMEM79, H2AZ2, RTN4, FBXO31, GTF2I, ATL3, MYADML2, RAB39A, NFATC3, SIRT7, RRP9, C1QTNF4, RBM10, AGPAT5, CDC5L, TBC1D9, RPS15, RPL10, OXSR1,
MED14, RPL36, SERPING1, EIF2B4, ABHD17A, SLC6A8, H6PD, SLC25A36, RPLP2, ENTPD3, CCDC137, C11orf98, WDR70, PDIA3, RAB11FIP1, ATP5PO, ABCF2, CENPI, RNF125, RPL9, MPDU1, VAPA, RBMX2, AARS1, JRK,
RPL37A, RPL8, ELL2, KIF22, TKTL1, RBM28, BRSK1, HSPH1, PRDM15, NICN1, TFIP11, ZNF407, PLEKHM3, RPL7L1, GATA1, APOM, RPL35, SSR2, R3HCC1, YY2, KBTBD2, TOMM20, RPL35A, GPR161, NAPRT,
PA2G4, UBR5, DYSF, OSBPL6, SNUPN, ARMC7

Gene set: GSE149264,GSE149267_4_v_5_trp53_mouse
wt late 2 cell rep embryo tag mouse vs trp53 mz ko early 2 cell rep embryo tag mouse (RummaGEO, )
Study: GSE149264, GSE149267
Link: https://rummageo.com/term-search?q=GSE149264,GSE149267
